Tbx18 Periductal Smooth Stroma GSE80083 1
Mus musculus, Enrichr library RNAseq Automatic GEO Signatures Mouse

Study: GSE80083
Set type: genes differentially expressed between conditions of a GEO RNA-seq study

Up-regulated or higher (250):
4930579G24Rik, A130006I12Rik, A2m, Acan, Acap1, Adamts16, Adamtsl5, Alas2, Aldob, Alkal2, Alox5ap, Ankrd61, Aqp5, Aqp9, Arap1, Arhgap45, Arhgef39, Aspg, Atrip, AU021092, B3gnt9, Bco2, Bmx, C1qa, C1qc,
Ccl21a, Ccnl2, Cd247, Cd79a, Cd83, Cdh16, Cdh23, Cfh, Cfi, Cma1, Cnbd2, Cntnap3, Col10a1, Col8a2, Crb2, Cst3, Ctsk, Cwc22, Cwc22rt1, Cwc22rt2, Cwc22rt4, Cwc22rt5, Cwc22rt6, Cwc22rt7, Cxcl10,
Cyp11a1, Cytl1, Dhh, Dipk1c, Edn2, Egfl7, Eln, Eno1b, Erdr1x, Esr1, Fbln2, Fbln5, Fcgrt, Fmo4, Foxs1, Ftl1-ps1, Gad1-ps, Gas6, Gbgt1, Gcgr, Gja4, Gjb5, Gjc2, Gjd3, Gls2,
Gltpd2, Gm10110, Gm12416, Gm12591, Gm13123, Gm13230, Gm13233, Gm13456, Gm13493, Gm13841, Gm15191, Gm15421, Gm15682, Gm17045, GM17661, Gm1818, Gm19680, Gm21596, Gm3298, Gm4294, Gm44911, Gm45140, Gm4518, GM45233, Gm5510,
Gm5621, Gm5855, Gm5879, Gm5898, Gm6061, Gm6548, Gm6981, Gm7658, Gm8210, Gm8226, Gm9697, Gng11, Gpihbp1, Gpr180, Grhpr, Gsdmd, Ngb, Guca2a, H2ac12, H2ac6, H2bc13, H2bc7, H3c1, H4c9, Has2,
Hba-a1, Hba-a2, Hbb-bs, Hbb-bt, Hck, Hdac1-ps, Hebp1, Hhex, Hoxa11, Hoxd8, Hsd3b7, Hspd1-ps3, Htra1, Icam2, Icosl, Ifi27, Iho1, IL1F9, Il27ra, Il34, Il7r, Irag2, Itgb2l, Itgbl1, Itih2,
Itih3, Kcnt2, Kdelr3, Klk8, Lefty1, Loxl1, Lrg1, Masp2, Mcfd2, Mettl24, Mfsd6l, Mmp23, Mmp9, Mogat2, Mrgprb2, Mrpl48-ps, Myl2, Nanp, Ncf4, Nnmt, Notum, Npr1, Nqo1, Nts, Oat,
Pdlim2, Ggt1, Pgk1, Pheta2, Phospho1, Pira1, Pkdcc, Plac8, Plod1, Ppihl, Prss34, Ptgir, Ptrh1, Qprt, Qrfpr, Rab20, Rab32, Rarres1, Rasgrp2, Rbx1-ps, Rec8, Rergl, Rex2, Rmdn2, Rnf212,
RP23-179K7.3, Rpl15-ps2, Rpl15-ps6, Rpl17-ps5, Rpl27-ps1, Rpl34, Rps15a-ps7, Rps8-ps1, S1pr4, Selenom, Serpine1, Sf3b5, Slc11a1, Slc16a1, Slc16a3, Mup1, Slc26a11, Slc27a5, Slfn3, Slitrk4, Smim1, Smim3, Snca, Snta1, Spink8,
Spr-ps1, Srpx, Ssr2, Sstr5, Stab1, Styxl1, Syt13, Tafa4, Tbc1d10c, Tcf23, Tdg-ps, Tm4sf1, Tmed3, Tpsb2, Tpst2, Trim47, Tspan4, Vsig1, Vwf, Wfdc8, Wnt2, Wnt5b, Wscd2, Xbp1, Zfp985

Down-regulated or lower (250):
Vgll2 Lrtm1 Tmem267 Acsm3 Cacng1 Muc4 Nos1 Arpp21 Fhad1 Myf5 Xirp1 Plp2rt Cxcl15 Ntn5 Phex Zdbf2 Epha7 Fsd2 Nrap Lad1 Pde1c Myh8 Scel Gm12978 Slc5a1
Spock1 Arhgap36 GM21967 Gvin1 Myf6 Gsdmc3 Usp44 Ppl Kctd1 Mkx Grm1 Kcnj2 Gm14569 Erbb4 Rbfox1 Trdn Eya4 Lhfpl1 Bcl6 Nol3 Nav3 Uba52rt Ndnf Epb41l4b Mylk4
Gm12960 Myh3 Ppm1l Sprr3 Clca3a2 Lmod3 Skint7 Chrdl2 Marchf4 Map3k9 Fgf6 Xlr3a Myoz2 Ampd1 Chrna1 Muc20 Mall Actn3 Klhl41 Hrc Bcl11a Neb Sox1 Nmrk2 Cavin4
Pgm2l1 Atp2b2 Syt1 Myh4 Lce6a Tnnt1 Tceal3 Gpr37 Ank2 Ceacam1 Ncoa1 H3c13 Myh7 Fbxo2 Hsbp1l1 Gm14542 Mylk2 Prmt8 B3galt2 1110002E22Rik Mypn Gm12947 Gpi-ps Gabrg3 Nnat
Tbx15 Fmn1 Klhl10 Palmd AI661453 Tmod1 Iqgap2 Akr1e1 Clstn2 Smyd1 Alpk3 Tex16 Amtn Prr16 Six2 Tfap2a Pax9 Grhl1 Nrk Ostn Ttc23l Klhl31 Rgma Satb2 Fam241a
Kcnb2 Muc21 Tnnc1 Sv2c Sgcg Cdh1 Cox6a2 Tpbg Rtraf-ps Sim2 Ky Tnnt3 P3h2 Gadl1 Gfra2 Traf3ip3 Epha3 Mef2c Sobp Sall1 Dkk2 Cyp2f2 Sst Myl6b L1cam
Fut9 Trim55 Scube1 Igfbp5 Gm44248 Peg10 Sync St8sia2 Wdr49 Tpm3-rs7 Cacng2 Tbx5 Gm7367 Tmem182 Asb14 Ablim2 Lrrd1 Ccl28 Styxl2 Cdkn1a Lrrn1 Pou2f2 Hoxc10 Cntn3 Gm15772
Sprr2a3 Gm2427 Cdh8 Sntb1 Nectin1 Chrnd Tnnc2 Actn2 Chrnb1 Nefm 3425401B19Rik Arg1 Angptl1 Osr1 Npnt Myog Ttn Scnn1a Ina Tenm2 Gm9742 Synpo2l Igfbp3 Best3 Ablim3
Ttc6 Myot Hmgn2-ps1 Runx1 BC030870 Myl1 Atp1b4 Prr32 Akap6 St6gal2 Map2 Gjd4 Shh Clca1 Cxcl14 Clca3b Tnni2 Cwh43 Prg4 Zfp750 Fndc3c1 Il1rn Rgs8 Gm10290 Pcdh17
Mybpc1 Myom2 Ankrd23 Dio2 Cep41 Dsp Tceal7 Capn5 Atp2a1 Myo16 Foxp1 Ptprt Unc79 Musk Gucy1a1 Txlnb Sp140l2 Gm21156 Nefh Slc5a7 Foxp2 Slc5a9 Chgb Gm10052 P2ry10b
